# CPC014 NPC 24H-stock4s-23872-10.0

Organism: Homo sapiens
Source: Enrichr library LINCS L1000 Chem Pert
Set type: genes differentially expressed after treatment with a drug or compound
Resource: https://clue.io/

Up-regulated or higher (61):
- AAGAB (alpha and gamma adaptin binding protein)
- ABCC5 (ATP binding cassette subfamily C member 5)
- ACTL6B (actin like 6B)
- ADAMTS8 (ADAM metallopeptidase with thrombospondin type 1 motif 8)
- ADAT1 (adenosine deaminase tRNA specific 1)
- ADRA1A (adrenoceptor alpha 1A)
- ALDH3A1 (aldehyde dehydrogenase 3 family member A1)
- ALG12 (ALG12 alpha-1,6-mannosyltransferase)
- APOF (apolipoprotein F)
- AQP7 (aquaporin 7)
- ASB4 (ankyrin repeat and SOCS box containing 4)
- ATP6V1E1 (ATPase H+ transporting V1 subunit E1)
- AZGP1P1 (AZGP1 pseudogene 1)
- BMP8A (bone morphogenetic protein 8a)
- CAPZA2 (capping actin protein of muscle Z-line subunit alpha 2)
- CDC42EP4 (CDC42 effector protein 4)
- CEP290 (centrosomal protein 290)
- COL4A3 (collagen type IV alpha 3 chain)
- COMMD8 (COMM domain containing 8)
- COQ8A (coenzyme Q8A)
- CPNE6 (copine 6)
- CROCCP3 (CROCC pseudogene 3)
- CYP1A2 (cytochrome P450 family 1 subfamily A member 2)
- DHRS7 (dehydrogenase/reductase 7)
- DLX5 (distal-less homeobox 5)
- DNAI2 (dynein axonemal intermediate chain 2)
- DNTTIP2 (deoxynucleotidyltransferase terminal interacting protein 2)
- DSN1 (DSN1 component of MIS12 kinetochore complex)
- DYNLT1 (dynein light chain Tctex-type 1)
- ERVMER34-1 (endogenous retrovirus group MER34 member 1, envelope)
- ESR1 (estrogen receptor 1)
- HNRNPH2 (heterogeneous nuclear ribonucleoprotein H2)
- HSPA1L (heat shock protein family A (Hsp70) member 1 like)
- IDUA (alpha-L-iduronidase)
- IGKC (immunoglobulin kappa constant)
- IL16 (interleukin 16)
- IL6ST (interleukin 6 cytokine family signal transducer)
- ITGA2B (integrin subunit alpha 2b)
- ITGA5 (integrin subunit alpha 5)
- ITGA6 (integrin subunit alpha 6)
- ITSN1 (intersectin 1)
- L1CAM (L1 cell adhesion molecule)
- LOX (lysyl oxidase)
- MAP2K2 (mitogen-activated protein kinase kinase 2)
- MBNL1 (muscleblind like splicing regulator 1)
- MEIS3P1 (Meis homeobox 3 pseudogene 1)
- MTMR7 (myotubularin related protein 7)
- MVB12B (multivesicular body subunit 12B)
- NBR1 (NBR1 autophagy cargo receptor)
- NCR3 (natural cytotoxicity triggering receptor 3)
- NRXN2 (neurexin 2)
- OLFML2B (olfactomedin like 2B)
- OTOF (otoferlin)
- PARM1 (prostate androgen-regulated mucin-like protein 1)
- PMS2P5 (PMS1 homolog 2, mismatch repair system component pseudogene 5)
- PNLIPRP2 (pancreatic lipase related protein 2 (gene/pseudogene))
- PRSS23 (serine protease 23)
- SNAP25 (synaptosome associated protein 25)
- TBC1D1 (TBC1 domain family member 1)
- TJAP1 (tight junction associated protein 1)
- WASHC3 (WASH complex subunit 3)

Down-regulated or lower (33):
- ACYP2 (acylphosphatase 2)
- ADAR (adenosine deaminase RNA specific)
- ALDH9A1 (aldehyde dehydrogenase 9 family member A1)
- ALDOA (aldolase, fructose-bisphosphate A)
- ATP2A3 (ATPase sarcoplasmic/endoplasmic reticulum Ca2+ transporting 3)
- BCLAF1 (BCL2 associated transcription factor 1)
- BMAL1 (basic helix-loop-helix ARNT like 1)
- CASP2 (caspase 2)
- CASP3 (caspase 3)
- CEP83 (centrosomal protein 83)
- CLEC1B (C-type lectin domain family 1 member B)
- EBF2 (EBF transcription factor 2)
- EPAS1 (endothelial PAS domain protein 1)
- ETS2 (ETS proto-oncogene 2, transcription factor)
- FAM149B1 (family with sequence similarity 149 member B1)
- FAM53B (family with sequence similarity 53 member B)
- FMO2 (flavin containing dimethylaniline monoxygenase 2)
- HFE (homeostatic iron regulator)
- LINC00588 (long independently transcribed non-coding RNA 588)
- NR2F6 (nuclear receptor subfamily 2 group F member 6)
- NTRK2 (neurotrophic receptor tyrosine kinase 2)
- OXA1L (OXA1L mitochondrial inner membrane insertase)
- PGRMC1 (progesterone receptor membrane component 1)
- PMPCA (peptidase, mitochondrial processing subunit alpha)
- PNLIPRP2 (pancreatic lipase related protein 2 (gene/pseudogene))
- RARB (retinoic acid receptor beta)
- RFC2 (replication factor C subunit 2)
- SNX13 (sorting nexin 13)
- ST3GAL6 (ST3 beta-galactoside alpha-2,3-sialyltransferase 6)
- TMCO1 (transmembrane and coiled-coil domains 1)
- WASHC4 (WASH complex subunit 4)
- ZNF821 (zinc finger protein 821)
- ZNF83 (zinc finger protein 83)
